Organism: Homo sapiens
Source: Harmonizome dataset NIBR DRUG-seq U2OS MoA Box Gene Expression Profiles
Set type: drug perturbation
Association: gene-drug perturbation associations by differential expression of gene following drug perturbation
Measurement: gene expression by RNA-seq

Increased expression (7):
CDPF1, UBC, MRPL52, PPDPF, MT2A, PTRHD1, LGALS1

Decreased expression (1):
RPL22L1

Gene set: CA-44-WJ06_1uM
Dose=1uM, Tnp-470, Methionine Aminopeptidase-2 (MetAP2) Inhibitors;Angiogenesis Inhibitors targeting METAP2 (Novartis, 369976)
Link: https://pubchem.ncbi.nlm.nih.gov/compound/369976
